# Mouse hippocampus 3 months vs 18 months GSE29075 aging:275

Organism: Mus musculus
Source: Enrichr library Aging Perturbations from GEO
Set type: genes differentially expressed between older and younger samples
Resource: http://www.ncbi.nlm.nih.gov/geo/

Up-regulated or higher (338):
1110006E14RIK, 2310007O11Rik, 2810455B08Rik, 2900027M19Rik, 2900060B14Rik, 4732423E21Rik, 5031439G07Rik, 5330403D14Rik, 5830427D02RIK, 6330415B21Rik, 6720477C19Rik, 9130004J05Rik, 9130020K20Rik, 9330162L04Rik, 9330164J24Rik, 9430047L24Rik, 9430064K01Rik, 9530053J19Rik, 9630025H16Rik, 9930031P18Rik, A130010C12Rik, A930017M01Rik, Abca8a, Abhd3, Acer2,
Acot13, Adss1, Agmat, Akap19, Akap8l, Aldh6a1, Aldoc, Alox12b, Amigo2, Amn, Ank1, Anln, Anxa5, Aph1b, Appl2, Arhgef3, Arsg, Asb13, Ass1, Atp1b3, Atxn2, B230209E15Rik, B230219J02RIK, B2m, B3galt5,
Bag3, Baiap2l1, Bcas1, Bcl6, Bhlhe40, C030014C12Rik, C130040J23Rik, C130045I22Rik, C130057N11Rik, C1qb, C1qc, C230037E05RIK, C230075M21RIK, C3, C4a, C4b, Carhsp1, Casp1, Cbln1, Cbx7, Ccdc184, Cd274, Cd59a, Cd74, Cdc42ep2,
Cds1, Cebpb, Cend1, Cfp, Chchd10, Chrd, Ciart, Clcn2, Clic4, Clip4, Clk4, Cnksr2, Col16a1, Copg2os2, Cox6a2, Cpm, Cpne9, Csrp1, Ctsz, Cx3cr1, Cxcl14, Cyba, Cyp27a1, Cyp2d22, Cyp4f13,
D130043K22Rik, D16Ertd472e, D4Ertd681e, D930007N19Rik, Dbp, Dennd6b, Depp1, Diras1, Dnajb1, Dusp1, Dusp5, Dusp7, Dync1h1, E430026H10Rik, Elovl5, Endod1, Enpp4, Epop, Erich5, Etnppl, Evi2a, F830005D05Rik, Fam107a, Fam171a1, Fam78a,
Fcgr3, Fgd2, Fhdc1, Fkbp5, Fndc5, Fos, Foxe1, Fpr2, Gbp2b, Gbp3, Gbx2, Gfap, Gjb6, Gls2, Gm10010, Gm10115, Gm10304, Gm15834, Gm9911, Gpt2, Grb7, Gria2, Gstm1, Gstt3, H2-D1,
H2-Ea, H2-K1, H2-Q5, H2-Q6, H2-Q8, H2-T23, H2-T5, Hapln2, Hapln4, Hbb-bs, Hcn2, Herpud1, Hhatl, Hif3a, Hjurp, Hs3st3a1, Hsf4, Hycc2, Ifi27, Ifit3, Ifitm3, Igip, Igtp, Il33, Irgm2,
Itgb5, Itih3, Itprid2, Junb, Kcna1, Kcna2, Kcnab3, Kcnb1, Kcnma1, Kcnq1ot1, Kctd16, Klf2, Kmt2a, Lamp5, Lcn2, Lefty1, Lrg1, Lrrc45, Luzp1, Ly6a, Ly6c1, Lyz1, Lyz2, Lzts2, Map3k11,
Map4k2, Map7, Mboat1, Medag, Mertk, Mobp, Myrip, Naip3l1, Nap1l5, Nat8l, Nckipsd, Ndrg1, Neat1, Nefm, Nfkbiz, Nkx6-2, Arc, Nr1d2, Nrbp2, Nrsn2, Nrxn3, Ntn5, Osbpl6, Osbpl9, P3h3,
Parm1, Pcdhb19, Pcdhb3, Pcdhb7, Pcdhb8, Pdk4, Pdlim1, Peg13, Per1, Per2, Pex5l, Pglyrp1, Pigz, Pim3, Pip4k2a, Pip5k1b, Pisd-ps1, Plaat1, Plau, Plekhb1, Plin4, Pls1, Plxdc1, Pou3f1, Ppargc1a,
Ppargc1b, Ppif, Pptc7, Prf1, Psat1, Psmb8, Pvalb, Pmp22, Ralbp1, Rasl11b, Rassf3, Reep3, Rell2, Rem2, Rhbdl2, Rhog, Rhou, Rian, Rims3, Rnf130, Rps25, S100a8, Scd1, Scn1a, Scn4b,
Scnn1a, Selenop, Serpina1b, Serpina1d, Serpinb1a, Setd1b, Sgk1, Spp1, Slc17a6, Slc19a2, Slc2a1, Slc38a2, Snhg11, Snhg12, Sntb2, Snx30, Xdh, Sort1, Sox10, Spink8, Srr, Sspn, St6galnac3, Stac2, Stxbp2,
Sult1a1, Sun2, Syde1, Tap2, Tfcp2l1, Tgm2, Tmem117, Tmem145, Tmem192, Tmem200b, Tmem267, Tmem63a, Tox, Tppp3, Tprn, Trf, Tsc22d2, Tsc22d3, Tshz2, Tshz3, Txnip, Urah, Vcl, Vsig2, Vwa5a,
Washc4, Wipf2, Wnt10a, Xlr4a, Zbtb16, Zbtb20, Zbtb7a, Zc3h18, Zcchc7, Zeb1os1, Zfhx2, Zmat1, Zxda

Down-regulated or lower (262):
1810009N02Rik, Grp, A730054J21Rik, Loricrin, Acaa2, Acta2, Adamtsl2, Adgra3, Adra2a, Agap3, Agpat1, Apex1, Aqp1, Arl6ip5, Atp6v0e2, Bax, BC030500, Bgn, Bhlha9, Bhlhe22, Bnip5, C1qtnf12, C1qtnf4, C2cd4c, C330006P03Rik,
C77370, Ca12, Calb2, Calml4, Capn5, Capsl, Cartpt, Cbx8, Ccn2, Cdh4, Cdhr1, Cdk16, Cdkn1c, Cfap45, Chmp4b, Chmp6, Cidea, Cldn2, Cldn5, Clic6, Cnih3, Copa, Cpe, Cplx2, Cpne2,
Cpsf2, Crip2, Crym, Csrp2, Ctps1, Cyp51, Dbn1, Dcn, Dctn5, Dcun1d5, Ddah1, Ddah2, Dgcr6, Dhcr7, Dlg4, Dnajc7, Dok4, Dpysl3, Dusp14, Dynlrb2, Ebpl, Ecrg4, Eef2, Lbp, Eif4g1,
Emp2, Enpp2, Erdr1x, Erh, Fads2, Fam171a2, Fbxl16, Fcrl2, Fjx1, Fkbp1a, Fkbp1b, Fnbp1l, Folr1, Fscn1, Fxyd6, Gadd45g, Gamt, Gap43, Glra2, Gm5796, Gnb2, Gnb4, Gng2, Gpr17, Gpr88,
Gpx8, Grin3a, H1f0, H1f2, H2ac10, H2ac12, H2ac13, H2ac15, H2ac22, H2ac7, H3c13, Hes5, HIST1H2AP, Hmgcs2, Hpcal4, Hspe1, Idh1, Ifitm2, Igf2, Igfbp2, Inhba, Islr2, Itm2a, Jph4, Jpt1,
Jun, Kcne2, Kctd5, Kif22, Kmt5c, Ldha, Lhfpl2, Lrpap1, Ly6e, Ly6g6e, Lypd1, Magee2, Marchf4, Marcks, Marcksl1, Mid1, Mog, Mrpl57, Msx1, Mtch1, Mtfp1, Mycbpap, Mycl, Myl4, Myl9,
Ncan, Ndn, Nfu1, Npas2, Nrn1, Nxph2, Nyap1, Opalin, Mia, Otub2, Otx2, Pacs1, Pak3, Pak4, Pantr1, Pbk, Pcbp3, Pcolce, Pdia3, Pea15a, Pex39, Pgam2, Pgrmc1, Pih1d1, Pik3r3,
Plppr2, Plppr4, Prokr2, Psmc3, Ptgds, Ptpro, Rab26, Rab29, Rasgef1a, Rasgef1c, Rasl10a, Rbp1, Rdh5, Rerg, Rn18s, Rnd2, Rprm, Rps15a, Rsph1, Rsph9, S100a10, Scand1, Scd2, Sertm1, Sh3bgrl,
Sh3gl3, Shisa7, Silc1, Slc13a4, Slc26a4, Slc31a1, Slc35e3, Slc38a5, Slc39a6, Slc4a2, Slc6a13, Slc7a3, Slc8a2, Smarce1, Snca, Snrpd3, Sostdc1, Sprn, Stmn4, Sumo2, Syt17, Syt5, Tceal3, Tek, Tesc,
Tfrc, Them4, Tiam2, Timp2, Tmcc2, Tmem100, Tmem114, Tmem132a, Tmem141, Tmem158, Tmem181c-ps, Tmem254, Tmem35a, Tmem91, Tnnc1, Tnnt1, Tpbg, Trhr, Trpc7, Tspan14, Tspan2, Tspan6, Tspyl3, Tsr3, Ttc9b,
Tuba1a, Vat1l, Vhl, Vma22, Vps26b, Wdr6, Wfdc2, Wnt4, Wnt7b, Xist, Yrdc, Zfp941

Study: GSE29075
